Organism: Homo sapiens
Source: Enrichr library LINCS L1000 Chem Pert
Set type: genes differentially expressed after treatment with a drug or compound
Resource: https://clue.io/

Up-regulated or higher (41):
- PDE4DIP (phosphodiesterase 4D interacting protein)
- ALDH7A1 (aldehyde dehydrogenase 7 family member A1)
- IFI44L (interferon induced protein 44 like)
- TG (thyroglobulin)
- OR10J1 (olfactory receptor family 10 subfamily J member 1)
- HUS1 (HUS1 checkpoint clamp component)
- RGS2 (regulator of G protein signaling 2)
- LHCGR (luteinizing hormone/choriogonadotropin receptor)
- PRAMEF11 (PRAME family member 11)
- CPSF4 (cleavage and polyadenylation specific factor 4)
- NRXN2 (neurexin 2)
- BRD3OS (BRD3 opposite strand)
- IGF1R (insulin like growth factor 1 receptor)
- KCNH6 (potassium voltage-gated channel subfamily H member 6)
- RBPMS (RNA binding protein, mRNA processing factor)
- ITGB5 (integrin subunit beta 5)
- FSD1 (fibronectin type III and SPRY domain containing 1)
- DPF2 (double PHD fingers 2)
- INO80B (INO80 complex subunit B)
- MEAK7 (MTOR associated protein MEAK7)
- KCND3 (potassium voltage-gated channel subfamily D member 3)
- IFT81 (intraflagellar transport 81)
- TAPBPL (TAP binding protein like)
- TJAP1 (tight junction associated protein 1)
- HAVCR1 (hepatitis A virus cellular receptor 1)
- PPP1R7 (protein phosphatase 1 regulatory subunit 7)
- CTNNAL1 (catenin alpha like 1)
- UCP3 (uncoupling protein 3)
- TBC1D1 (TBC1 domain family member 1)
- DMWD (DM1 locus, WD repeat containing)
- CAPRIN1 (cell cycle associated protein 1)
- TXNRD1 (thioredoxin reductase 1)
- IL17RC (interleukin 17 receptor C)
- MAPRE3 (microtubule associated protein RP/EB family member 3)
- CCL5 (C-C motif chemokine ligand 5)
- PSORS1C2 (psoriasis susceptibility 1 candidate 2)
- IQSEC3 (IQ motif and Sec7 domain ArfGEF 3)
- ABL1 (ABL proto-oncogene 1, non-receptor tyrosine kinase)
- ITPKA (inositol-trisphosphate 3-kinase A)
- ITPR1 (inositol 1,4,5-trisphosphate receptor type 1)
- ITGA4 (integrin subunit alpha 4)

Down-regulated or lower (13):
- ZNF862 (zinc finger protein 862)
- BBS4 (Bardet-Biedl syndrome 4)
- ASGR2 (asialoglycoprotein receptor 2)
- AHNAK (AHNAK nucleoprotein)
- ARHGAP35 (Rho GTPase activating protein 35)
- ABCF3 (ATP binding cassette subfamily F member 3)
- CD47 (CD47 molecule)
- BIRC3 (baculoviral IAP repeat containing 3)
- EIF4B (eukaryotic translation initiation factor 4B)
- KDSR (3-ketodihydrosphingosine reductase)
- RNH1 (ribonuclease/angiogenin inhibitor 1)
- BRCA2 (BRCA2 DNA repair associated)
- SMAD3 (SMAD family member 3)

Set: CPC020 MCF7 6H-piperacillin-10.0
